Organism: Homo sapiens
Source: Harmonizome dataset Tahoe Therapeutics Tahoe 100M Perturbation Atlas
Set type: drug perturbation
Association: gene-drug perturbation associations by differential expression of gene following drug perturbation
Measurement: gene expression by RNA-seq

Increased expression (100):
- HELZ (helicase with zinc finger)
- ACSL3 (acyl-CoA synthetase long chain family member 3)
- LPIN1 (lipin 1)
- FAM13A (family with sequence similarity 13 member A)
- SSBP2 (single stranded DNA binding protein 2)
- ZNF292 (zinc finger protein 292)
- LUC7L3 (LUC7 like 3 pre-mRNA splicing factor)
- KDM3A (lysine demethylase 3A)
- KMT2C (lysine methyltransferase 2C)
- AOPEP (aminopeptidase O (putative))
- NEK7 (NIMA related kinase 7)
- MEIS2 (Meis homeobox 2)
- SPTBN1 (spectrin beta, non-erythrocytic 1)
- NAMPT (nicotinamide phosphoribosyltransferase)
- SOS1 (SOS Ras/Rac guanine nucleotide exchange factor 1)
- SPAG9 (sperm associated antigen 9)
- WAC (WW domain containing adaptor with coiled-coil)
- HNRNPU (heterogeneous nuclear ribonucleoprotein U)
- DYRK1A (dual specificity tyrosine phosphorylation regulated kinase 1A)
- NRG1 (neuregulin 1)
- PTK2 (protein tyrosine kinase 2)
- AKT3 (AKT serine/threonine kinase 3)
- XPO1 (exportin 1)
- TRIO (trio Rho guanine nucleotide exchange factor)
- MED13L (mediator complex subunit 13L)
- MAP3K1 (mitogen-activated protein kinase kinase kinase 1)
- KMT2E (lysine methyltransferase 2E (inactive))
- DSCAM (DS cell adhesion molecule)
- DST (dystonin)
- MARCHF6 (membrane associated ring-CH-type finger 6)
- QKI (QKI, KH domain containing RNA binding)
- ADGRG6 (adhesion G protein-coupled receptor G6)
- ZFAND3 (zinc finger AN1-type containing 3)
- RNF145 (ring finger protein 145)
- FNDC3B (fibronectin type III domain containing 3B)
- SMG7 (SMG7 nonsense mediated mRNA decay factor)
- MLLT10 (MLLT10 histone lysine methyltransferase DOT1L cofactor)
- OGA (O-GlcNAcase)
- TBL1XR1 (TBL1X/Y related 1)
- TNKS (tankyrase)
- LRBA (LPS responsive beige-like anchor protein)
- WDR43 (WD repeat domain 43)
- NPEPPS (aminopeptidase puromycin sensitive)
- NUP58 (nucleoporin 58)
- RBPJ (recombination signal binding protein for immunoglobulin kappa J region)
- DHX15 (DEAH-box helicase 15)
- HIF1A (hypoxia inducible factor 1 subunit alpha)
- PHIP (PHIP subunit of CUL4-Ring ligase complex)
- USP3 (ubiquitin specific peptidase 3)
- TLK2 (tousled like kinase 2)
- FCHSD2 (FCH and double SH3 domains 2)
- CD46 (CD46 molecule)
- CADM1 (cell adhesion molecule 1)
- NCKAP1 (NCK associated protein 1)
- DHX9 (DExH-box helicase 9)
- LCORL (ligand dependent nuclear receptor corepressor like)
- UBA6 (ubiquitin like modifier activating enzyme 6)
- NBAS (NBAS subunit of NRZ tethering complex)
- APP (amyloid beta precursor protein)
- MEF2A (myocyte enhancer factor 2A)
- NCAM2 (neural cell adhesion molecule 2)
- BIRC6 (baculoviral IAP repeat containing 6)
- CTNNA1 (catenin alpha 1)
- LAMC1 (laminin subunit gamma 1)
- ADAM9 (ADAM metallopeptidase domain 9)
- KCTD3 (potassium channel tetramerization domain containing 3)
- PDS5B (PDS5 cohesin associated factor B)
- EPS8 (EGFR pathway substrate 8, signaling adaptor)
- CHD1 (chromodomain helicase DNA binding protein 1)
- GNA13 (G protein subunit alpha 13)
- NUP153 (nucleoporin 153)
- FXR1 (FMR1 autosomal homolog 1)
- CDC73 (cell division cycle 73)
- NRIP1 (nuclear receptor interacting protein 1)
- CD36 (CD36 molecule (CD36 blood group))
- KDM6A (lysine demethylase 6A)
- ZMYM2 (zinc finger MYM-type containing 2)
- KLHL13 (kelch like family member 13)
- BIRC2 (baculoviral IAP repeat containing 2)
- MATR3 (matrin 3)
- ANKRD28 (ankyrin repeat domain 28)
- USP34 (ubiquitin specific peptidase 34)
- ARHGEF12 (Rho guanine nucleotide exchange factor 12)
- MEMO1 (mediator of cell motility 1)
- HSPA8 (heat shock protein family A (Hsp70) member 8)
- KAT6A (lysine acetyltransferase 6A)
- PPP2R2A (protein phosphatase 2 regulatory subunit Balpha)
- MSMO1 (methylsterol monooxygenase 1)
- AFDN (afadin, adherens junction formation factor)
- CASC3 (CASC3 exon junction complex subunit)
- PSME4 (proteasome activator subunit 4)
- MYO6 (myosin VI)
- HNRNPA2B1 (heterogeneous nuclear ribonucleoprotein A2/B1)
- CDH10 (cadherin 10)
- AHCTF1 (AT-hook containing transcription factor 1)
- PCNX1 (pecanex 1)
- PJA2 (praja ring finger ubiquitin ligase 2)
- PICALM (phosphatidylinositol binding clathrin assembly protein)
- BRWD1 (bromodomain and WD repeat domain containing 1)
- ZNF148 (zinc finger protein 148)

Decreased expression (100):
GAPDH, IGF2, PTMA, VIM, VCL, RPS6, LSAMP, RPL23, RPL35A, AKAP12, RPL19, RPLP1, HSP90B1, ACTG1, RPS12, RPL34, NALF1, CRH, TMSB10, PRKCA, RPL31, RPL37A, PTPRD, DDX1, IGFBP3,
RPS3, TPT1, EIF1, EGR1, RPLP0, RPS19, PLAT, B2M, RPS17, RPL12, TIMP3, RPS24, RPS8, RPL38, RPL27, FTL, RPL26, RACK1, BPTF, RPS25, S100A9, RPL37, CANX, RPS27A, RPS27,
MCL1, RPS23, P4HB, RPS14, RPL18, RPS29, RPL7A, ZSWIM6, TPM4, RPL36, NME2, DPH6, RPS13, RPL7, S100A6, RPLP2, RPS5, SYT1, ENO1, ASPH, RPL9, CPED1, PDIA3, RPS21, CUX1,
TIMP2, SOX4, IER3, PABPC1, TPI1, BICD1, ST6GALNAC3, HSPD1, ROBO2, TOMM20, RPS20, RPL8, RSF1, RPL32, RPL30, SLC6A6, TPM1, RPL10A, RPL11, BMPR2, RPS15, POFUT4, IGFBP5, MYO1E, RPL17-C18orf32

Gene set: Doxycycline (monohydrate)_CHP-212
Doxycycline (monohydrate) perturbation in CHP-212 cell line (Tahoe Therapeutics)
